Gene set: Bronchoscopy Procedures Follow Premalignant GSE79210 3
Species: Homo sapiens
Database: Enrichr library RNAseq Automatic GEO Signatures Human
Study: GSE79210
Set type: genes differentially expressed between conditions of a GEO RNA-seq study

Up-regulated or higher (250):
ABCA12, ABCB6, ABCC1, ABHD16B, AC005488.11, ACADS, ADH7, ADRA2A, AHRR, AJM1, AKR1B1, AKR1B10, AKR1C1, AKR1C2, ALDH3A1, ANK2, ANKDD1A, ANO7, AP2A1, ASCC2, ATP6AP1, BAD, BAHCC1, BBLN, BCAN,
BCAT2, BEST3, BFSP1, BPIFB2, BRSK1, BSG, C12orf57, C19orf73, C22orf42, CABYR, CACNG4, CALY, CASTOR3P, CBR1, CCDC188, CCDC200, CCDC74A, CEL, CHCHD5, CITED4, CNGB1, CNIH2, COL3A1, CPE, CPLANE2,
CPTP, CRIP2, CROCCP2, CTD-2021A8.3, CTNS, CTXN1, CYB5R2, CYP26C1, DBH, DEAF1, DERL3, DEXI, DLG4, DNAJC4, DPF1, DTNB, DYNC2I2, DYRK1B, EGF, EPHB1, ERCC1, ERI3, ETFB, FAH, FAHD2A,
FAM167B, FAM174B, FAM219B, FBXL7, FLYWCH1, FLYWCH2, G6PD, GCLC, GEMIN7, GFRA3, GPAA1, GPI, GPR137, GPR35, GPS1, GPX2, H1-10, HDAC10, HMGCS2, HOXB1, HPX, HSF1, HSPA1A, HSPA1B, HSPBP1,
HTATIP2, IDS, INTS1, IPO13, JAKMIP3, JMJD8, JOSD2, KATNB1, LDLRAD2, LGALS9C, LINC02210, LMNTD2, LOXHD1, LRATD1, LRRC37A, LRRC45, LRRC56, LRRC73, LUM, MAPK8IP1, MAST2, MATN2, MCRIP2, ME1, MEGF8,
MEP1A, METTL26, MIR1199, MLST8, MMP24OS, MROH1, MSH5-SAPCD1, MTND4P26, MUC12, MUC5AC, MUCL1, MZF1, NAA10, NAA38, NAPRT, NBL1, NDUFC2-KCTD14, NDUFS8, NLRX1, NMRAL1, NPAS1, NPC1L1, NPPA, NQO1, NR0B1,
NRAP, OOEP, ORAI3, OTUD7B, OVOL2, OXLD1, PANX2, PCP2, PCSK1N, PCSK4, PEX6, PHETA1, PICK1, PIGQ, PIN1, PIR, PNKP, POLRMT, PPDPF, PPIEL, PPP1R16A, PRAF2, PRDX1, PRKCSH, PRR7,
PRSS30P, PTBP1P, PTDSS2, PTOV1, RABEP2, RABL6, RAP1GAP, RASIP1, RBBP8NL, RHPN1, RIMBP3C, RNFT2, RP11-1070B7.1, RP11-1070B7.2, RP11-1070B7.3, RP11-157K17.5, RP11-259G18.2, RP11-326A19.5, RP11-385D13.1, RP11-443P15.2, RP11-81A22.5, RP3-382I10.7, RP4-669L17.8, RP5-850E9.3, RPLP1P6,
RRP12, SCAF1, SH3D19, SIGIRR, SLC25A1, SLC25A23, SLC29A4, SLC38A10, SLC45A3, SMARCA4, SPINK5, SPP2, SRP54-AS1, SSR4P1, ST6GALNAC4, SYNE4, SYTL4, TALDO1, TECPR1, TECR, TECRP1, TIMP4, TKT, TM7SF2, TMC4,
TMCO5A, TMPRSS11A, TPTEP1, TRAPPC9, TREX1, TRIM16L, TSPAN15, UCHL1, UCP2, VPS28, VWF, WDR97, WDTC1, WFDC3, WNT11, XXCOS-LUCA11.5, ZACN, ZBTB45, ZBTB7C, ZER1, ZFP41, ZGPAT, ZNF205, ZNF467, ZNF688

Down-regulated or lower (250):
USP15, LBR, PPP1R12A, TET2, CHD2, AVL9, SERINC1, CH507-42P11.8, CLDND1, ICE1, BDP1, MET, NFKBIA, FGFR1OP2, KBTBD2, TANK, ZMYM4, LRRK2, SPDYE11, HSPA13, TDG, CA8, NFIL3, RNF19A, ZNF267,
PIP5K1A, H2BP1, ZNF217, MAK16, LONRF1, STK38L, SBF2, CASP8AP2, HIVEP2, SOCS6, CEBPB, NAB1, SOCS3, GTF2H2, NFYA, SDHD, MTNR1A, SOD2, RBM25, IL6ST, ACTBL2, NGDN, DOCK8, ARG2, FGD4,
RGPD3, RP11-73B2.6, TCF12, HES1, KIF26B, SGK1, ANKRD12, RANBP6, ARL5B, FSAF1, DEK, FRG1JP, CHUK, HSD17B11, RP11-313J2.1, C4A, PIKFYVE, BHLHE40, CD55, SDHAP2, ZSWIM6, CNN3, WAPL, ATXN7, ZMYND11,
PPP4R2, NECAP1, MED13, NBPF26, GPCPD1, NOL11, TNKS2, ITSN2, SOCS2, CHI3L1, ST3GAL1, DMXL2, NFKBIZ, RASA2, PER1, CCNT2, TFRC, BIRC3, CRABP2, RPS6KB1, LYST, RAD21, MEX3C, RICTOR, VEGFA,
MAFF, GK, SNAPC1, ACSL4, NUDCD1, PLK2, GJB2, TBK1, ELF1, CPEB2, NUP54, NCOA4, WDR82, WASHC4, CHD1, PDP1, ZDHHC6, NUP160, LYSMD3, NUP58, MERTK, TLR4, TSC22D3, STEAP4, MIER1,
SLPI, ING3, CTDSPL2, ZNF22, NCF2, CCNL1, STRN3, C4B, FBXW11, MIER3, SMNDC1, OSTM1, SCGB1A1, FBXO38, FOXD4L5, ADAM28, TRMT11, MTMR1, CD83, CD47, ATP2B1, PEDS1-UBE2V1, MOSPD2, BCL2L11, KIAA0040,
RCOR1, INHBA, DUSP6, PALM2AKAP2, LPAR6, REL, BOD1L1, HYCC2, CDK17, ID1, NCOA7, ZRANB1, RGS1, RGPD5, GMFB, TNFAIP3, CXCL5, SLC38A2, IFNGR1, HIF1A, SP6, DCK, DUSP1, RBM39, RB1,
HOXC4, KDM7A, IREB2, SLAMF7, IL6, MMP12, GSTCD, AC007318.5, KLF6, KLF9, FNDC3B, TENT5C, SRSF3, STK26, INO80, CCL18, CCL2, HMGB2, SLX1B, SKAP2, PRKCB, RAB8B, CX3CL1, PHF20L1, RAB31,
MAP3K1, PER2, ELL2, ATL2, JMJD1C, STAG2, SIRT1, SKIL, DDX47, CH17-264B6.4, SDE2, POGK, DOCK4, SUCLG2, ZHX1, SPOPL, GSTO1, UBTD2, IRS2, IL1R1, ETS2, STX11, NR3C1, ESM1, FNIP2,
MBTPS2, LAMA1, H3-3B, CERS3, SRFBP1, BRIX1, IGFBP3, CLK1, OSBPL8, SF3B1, CGGBP1, RIMS1, USP32, NAMPT, DPP4, TENT5A, TNFAIP6, SPDYE9, PTPN3, RPL9, OXSR1, RGPD8, FAM89A, ANO5, MAP3K7
